Organism: Homo sapiens
Source: Enrichr library Kinase Perturbations from GEO
Set type: genes differentially expressed after knockdown, knockout, mutation or overexpression of the named gene
Resource: http://www.ncbi.nlm.nih.gov/geo/

Up-regulated or higher (300):
OGFOD2, GAB2, CDC42BPG, HDGFL2, TCEA1, PCGF5, ME3, DIO1, GOLGA4, CHMP3, FUOM, CEBPA, TSKU, PHLDB3, SVOP, PHACTR2, CEP170B, ATOSB, SNX30, WFS1, PARD3B, KCNAB3, DTNA, TEKT3, KREMEN1,
PAWR, SIRT4, SPAG8, GPANK1, RPS14, ZNF746, UPF3A, SLITRK6, ACTN1, PRLHR, CDK11A, THSD4, ZNF296, PHLDB2, RAPGEF4, KLHL20, KCNN1, PCDHB7, WHAMM, KDM6B, SPRED3, MAP7D1, PCOLCE, MSN, JPH3,
CETN1, PROK1, PRKN, SAFB, ACP7, HDAC11, AOC2, AGK, NLRC4, KIAA0753, CD53, MAGEE2, ARHGAP44, CFP, JCAD, YPEL1, MPPE1, ZNF2, ZSWIM9, NAT14, KIF9, CECR2, ZNF768, FOXRED2, ACTMAP,
GRIN2C, DYRK2, VEGFD, ANGPTL4, MITF, RPL12, INF2, SLC41A2, LRRC4C, SAP25, GCNT7, NPTX2, KLHL17, UTP25, ARMCX1, BAAT, SMUG1, HHIPL1, FN1, CCDC141, HECTD4, DISP1, RUFY3, SLC30A1, BPIFA1,
TMEM221, TTC7B, LAT2, MAPK8IP3, MSL1, FIBIN, MEAK7, MYF5, DNM1, SH3TC1, KCNAB1, NECTIN1, RBBP6, PFKFB3, TEX47, PIR, CATSPER2, KRT77, SPTLC3, NFIL3, ART4, PPFIA1, TBC1D9, VSIG10, EIF4B,
HDAC4, KMT5A, RTN4IP1, CLIP1, LINGO2, CHST6, SLC2A7, LAG3, PROP1, RSAD1, LILRB4, YPEL2, RNASE1, STEAP2, LOX, PRXL2B, POU6F1, TNIP3, CCND2, DDC, SOD3, TLR9, ITGB2, GGCT, VEGFA,
ZNF469, TMEM171, BICD1, GIPC2, SZT2, MKRN2, CGN, STARD13, ZSWIM5, CEP164, FNDC11, ZNF804B, B3GNT3, MRPS9, CDK5RAP1, RBMS3, CATSPERD, COLEC12, COX7A2L, MAPKBP1, P4HA2, C1orf56, KLHL1, ZNF609, PRKG2,
ST3GAL4, GRB14, N4BP2L1, SASH1, ANGPTL2, ADGRB1, MEIS2, NQO1, C15orf62, SH2D6, RPS20, RNF220, PHF13, SLPI, SIK3, THSD7A, NRBF2, CDKL3, SRGAP1, MBD2, PPFIBP1, PLCD3, SYCP1, SYNE1, FLRT2,
NSA2, MYOC, ZNF652, RBPJ, IL17A, KATNIP, TMPRSS5, PLCD1, SLC45A4, STX3, IRF8, SOAT2, FAM241A, INVS, RHBDL1, CDO1, GARS1, LRIG3, NUPR1, C5orf34, AMOTL1, AR, SGCE, LONP1, ARL8A,
SLC7A6, LUC7L2, UBC, SLC2A12, MAP4, FGD3, RAB44, SH2D4B, ODAPH, TNIP1, C2orf69, DNAJB6, ACRBP, SOX6, PHF2, PPP1R27, FAM50A, SETD7, LEKR1, CYP4B1, ZNF622, RBSN, SLC6A8, RASGEF1A, SLC4A3,
PHKA1, GLIS3, CDV3, TMPRSS15, PSD, TMEM278, ZNF112, FKBP15, TTC28, MTTP, MAGEB18, MINK1, CRYBG1, PRAF2, RECQL5, IGFLR1, NAP1L1, AHNAK, MKS1, LTA, SELENOW, GPT, PRDM10, RILPL1, BCL7A,
UPB1, CHRM4, HHATL, TTLL10, ZRSR2, FZD4, MMP11, DET1, MATN1, TACC2, SLC12A6, RAB32, GSE1, SPAG6, UPK1A, IFI16, ATP6V1G1, PCBD2, PHF24, RTL6, TRIO, CBX7, MYOD1, HTR2C, USF3

Down-regulated or lower (300):
WNT5B, TXNDC15, PNKD, OSCP1, NDUFA5, SUPT3H, PGAP4, GPSM3, HAND2, MCM6, H2AC1, MAGED2, CXCR4, CRACDL, PMVK, RPL7, URM1, KIF15, MRPL27, NXN, ZGRF1, MYL6, POP1, CAMKK2, FLRT3,
PSMB8, CDC37, STAC2, TRIM63, PTGER1, NOSIP, DIAPH3, NCKIPSD, GNB1L, SLC25A10, ATP6V1B1, PDE2A, ATP5MJ, STK40, PLEKHG1, PABPC1L2A, LMNB2, HPN, OXLD1, GTSE1, PLXND1, HK1, CHST12, HAND1, PLD1,
MCM8, FXYD5, UQCC4, GAS1, FDPS, PKN3, ACSS2, CABLES1, SLC66A2, ISG15, MAD2L1, BCDIN3D, STARD4, TMEM54, DEF6, PKM, RNF121, CHP2, ARHGAP11A, HMMR, TMEM154, ACER2, CENPH, CAPNS2, CDON,
RAD9B, ITGB3, KNSTRN, CCDC18, NKAPL, SLFN13, ST3GAL2, SLC6A14, DCTD, E2F7, RABEPK, PGAP1, UBE2S, OVOL2, PRIM2, RPL13A, ABCG1, PHACTR1, TACC3, TCF19, TTPA, SOD1, CRACR2B, HERC6, HDHD3,
KIT, LGALS9B, POLR2H, CAPSL, RRM2, FKBP14, RFLNB, ADCY7, RBBP8NL, NEIL3, KLK10, SKP2, RACGAP1, CENPI, EVX2, SPC24, COMP, PEX11G, MTERF2, TWF2, ATP1B1, TMEM69, PPM1F, C5AR2, TMEM51,
FAM174B, KIF11, NKX6-1, ZDHHC14, C1QC, EFNB1, HR, FOXB1, TRIM42, PTGR1, DGKZ, HSPA12B, EFNA2, CCNF, CDC45, PDSS1, SARDH, PALD1, SIPA1L2, RPS3, SGO2, PLEKHO2, ADCK5, NDUFB7, NRM,
CLSPN, PDLIM1, COX19, OSBPL10, FIGNL1, NR0B2, PIPOX, IQGAP3, CHMP2A, ARMC12, ARRB1, ABCG2, FDXR, NOP16, AK1, KAZALD1, RGS12, RPS2, PSME3IP1, RBP7, KIF20B, PDZRN3, TNNT3, ATXN7L2, SMAGP,
BCL11A, FANCL, HEPH, NUDT7, PPP1R1B, H3C15, PLK1, SEMA3B, ST6GALNAC6, TRPM3, SST, MAB21L4, NETO2, NKX2-4, POLE2, PSMB10, RASAL1, KLHL38, SLC5A9, FANCB, SLC2A6, C1QTNF1, FBXO21, TOP2A, ADAMTS7,
CDC20, MCM3, CDKN2A, HEBP1, HOXD9, MICAL2, SPSB4, INCENP, ADAM12, COQ8A, SH3BP5, LDHB, TMEM79, VAX1, TYRO3, TTYH3, SKA3, HHAT, CUTC, KCNK5, TIMELESS, CCDC9B, HLA-A, GBP7, NUF2,
LIX1L, ALPL, PPCS, UHRF1, TEDC1, CENPT, CDCA5, GMFG, FNDC5, KRT18, MVK, TMEM107, DNA2, DLGAP1, WDHD1, POLL, CRYL1, C1orf35, RNASEH2B, ZC3H12A, CENPN, INO80C, AFAP1L1, BLM, LRRC49,
GPX8, RNASEH2C, MED29, FHL2, TTK, NOL4, TNFRSF18, ABHD16A, SLC25A34, ANXA6, CFAP263, MRPL28, PALM, TRPT1, STIL, SSBP4, IGFBP5, APOF, CKAP2L, SFXN2, VEGFC, SH3PXD2B, PYCR2, CD320, LPO,
MKI67, E2F1, CENPF, LRRC8E, CDKN3, MASTL, CCDC124, SPRY4, DHRSX, EFEMP2, MYB, INPP1, POU4F3, ST3GAL3, MGLL, HYAL2, RHOJ, RFC5, ENO3, ZDHHC23, TNFAIP2, KHDRBS3, CSN2, ADAMTS6, TPX2

Gene set: ERBB3_knockout_239_GSE32129
Study: GSE32129
